Gene list: CRCGN015_HEPG2_48H:L23
Species: Homo sapiens
Database: Harmonizome dataset Carcinogenome Chemical Perturbation Carcinogenicity Signatures
Description: carbon-tetrachloride 32.77 um perturbation at 48 h in HEPG2 (Carcinogenome)
Set type: small molecule perturbation
Association: gene-small molecule perturbation associations by differential expression of gene following small molecule perturbation
Measurement: gene expression by L1000 assay

Increased expression (9):
INPP4B, ZFP36, CXCR4, DCUN1D4, VAPB, FZD7, TIMP2, JADE2, CDC25A

Decreased expression (14):
ISOC1, CCNB1, FBXL12, PDZD2, SLC5A6, PDLIM1, SUPV3L1, DNAJB1, HEBP1, MCUR1, RNF10, TM9SF3, RNF5, GTF2IRD1
